Β-Catenin Foxp2 Binding Sites GSE138938 5
Homo sapiens, Enrichr library RNAseq Automatic GEO Signatures Human

Study: GSE138938
Set type: genes differentially expressed between conditions of a GEO RNA-seq study

Up-regulated or higher (250):
ADK, AEN, AFAP1, AK2, ALCAM, AMOTL2, ANOS1, ANTXR2, AOX1, ARHGAP18, ATF4, ATP6V0B, ATP6V1D, BCCIP, BCL2L1, BNIP3, BRIX1, C1QBP, CAPN2, CCDC144NL, CCDC85C, CCDC86, CCN1, CCT2, CCT8,
CD44, CD68, CDC123, CDV3, CH17-53B9.2, CHORDC1, CLIC1, CLUH, CNBP, COL13A1, CORO1C, CORO2B, COTL1, CRIM1, CSPG4, CTNNAL1, CYCS, DAGLB, DCAF13, DCLK1, DDX18, DDX21, DKC1, DLC1, DNMBP,
DOCK4, DPH2, DUSP3, DUSP5, DVL1, EBNA1BP2, EIF2S1, EIF2S2, EIF3B, EIF3J, EIF5, EIF5A, ELOVL1, EPG5, EPHA2, ESF1, ETF1, EXT1, FABP5, FGF1, FKBP4, FLNC, FOSL1, GADD45A, GALNT14,
GDPD5, GEM, GLIPR1, GNL3, GPAT3, GPATCH4, GPR176, GRAMD1B, GRPEL1, GRWD1, GTPBP4, HBEGF, HK1, HK2, HM13, HMGCS1, HMOX1, HSP90AA1, HSP90AB1, HSPA4, HSPA8, HSPA9, HSPB8, HSPD1, HSPE1,
HSPH1, IL11, IMP4, IPO4, ITGA5, ITGA6, ITPRIP, JAM3, KIF1A, KIFC3, KPNA4, KRT18, LAMB3, LARP4, LAT2, LETM2, LIMA1, LRRFIP1, LRRK1, LYAR, MAGEA4, MAP2K1, MAP2K3, MARCHF4, MCAM,
MCFD2, MCL1, MEAK7, MET, MGLL, MIMS1, MOK, MPRIP, MRTO4, MTCL1, MTHFD2, MYC, NAMPT, NARS1, NCEH1, NEDD4L, NFKB2, NIFK, NIP7, NME1, NOC2L, NOC3L, NOL6, NOLC1, NOP16,
NOP2, NOP56, NPC1, NRIP3, NSUN2, NUCLEOLIN, ODC1, PA2G4, PALM2AKAP2, PCSK5, PDE4DIP, PEA15, PES1, PFDN2, PFKP, PGM2, PHB1, PLAU, PLAUR, PLEKHB2, PNO1, PNP, PPIF, PPP1R15A, PRMT5,
PSMA5, PSMD12, PSMD2, PSME3, PTPN11, PVR, RABGGTB, RAC2, RAN, REXO2, RIMS2, RNMT, RP11-822E23.6, RRP12, RRP15, RRS1, RSL1D1, RTN4, S100A16, SACK1G, SBDS, SCGB3A2, SDC4, SEMA7A, SERBP1,
SERPINE1, SH2D5, SHMT2, SLAMF7, SLC16A1, SLC1A5, SLC39A14, SLC3A2, SLC43A3, SLC7A1, SNAPC1, SNU13, SOAT1, SPHK1, SRXN1, SSR3, ST6GALNAC4, STIP1, STRAP, SYNE1, SYP, SYTL3, TARS1, TCP1, TFRC,
TGM2, TNC, TOMM5, TPD52L2, TRMT6, TRPM2, TUBA1C, TUBB6, TWF1, TXNRD1, UAP1, UPP1, URB1, USP36, USP53, UTP4, VARS1, VGF, WDR3, WDR43, WDR77, XPOT, YARS1, ZNF542P, ZNF697

Down-regulated or lower (250):
SLC2A12, ADD3, TUBA1A, RAB15, TMSB4X, RUNX2, ADGRG1, CCN3, TIAM2, CBX5, MTURN, CD109, SLC26A2, FOXN3, DDR1, TEAD2, PHLDA1, FBN1, PDGFRA, FBXO32, PAM, SMAD6, FN1, EPHB6, RBP1,
SEPTIN6, SREBF2, SDC3, DENND2B, TP53INP1, WBP1, ENC1, L1CAM, LRP1, ZNF618, GDF11, NPTXR, ATP9A, CTDSP2, CPS1, TNIK, ARL4C, ZNF608, ABLIM1, RIMS3, NREP, RGS16, BHLHE41, CADM3, GPC4,
OLFML3, RNF24, MOXD1, CLSTN3, GSN, SESN3, ZCCHC24, CXCL14, TIMP2, COL9A2, JAKMIP2, RNF150, NOVA2, PRICKLE2, LTBP3, DCHS2, RNF213, SLC35E2B, TMSB15A, BMPR2, TPM1, LAMB1, PCOLCE, DNAJC22, KRT75,
KRT17, ZNF532, OSBPL10, GASK1B, IGF1R, FAR2P1, BICC1, C1R, NYNRIN, DAAM2, NIPSNAP1, MAF, PKIB, PLK2, APLP1, GLI3, COL3A1, EDIL3, HR, CCNG2, COL1A1, SEMA3E, NCAM1, TTC3, RASSF4,
IGSF3, C14orf132, COL5A2, ZXDB, VWA5B2, MMP2, ADGRL3, SERPINF1, IRF2BPL, SEMA6A, BCL2L11, ETV6, SAMD11, LRRN1, SLC29A4, DIP2C, PHLDB1, MDK, RNF43, PMEPA1, MYORG, SEMA6B, TNS3, FBLN1, PRKCA,
NUAK1, RMI2, MOV10, DCHS1, NINJ1, COL5A1, SMOC1, PRICKLE1, CXXC5, SVIL, CA11, CHD3, CDKN2C, SYNE2, ERBB2, PDGFC, LTBP1, S1PR3, ZSCAN31, TRPS1, NFIA, TMEM131L, VASH1, MARCKSL1, CDK14,
MRC2, RUNX1, SORT1, ABCG1, ARPIN, LRIG3, TTYH1, PTCH1, H6PD, PIK3R3, ATF7IP, IGFBP5, SLC12A7, RAB11FIP4, STON1, C6orf15, GPNMB, HAPLN1, PBXIP1, PIEZO2, GNAS, GALNT16, ZXDA, GCNT1, ZMIZ1,
CRISPLD1, CTNND1, MYH10, FADS2, CTSV, LMCD1, DPYSL3, FXYD6, CDC42EP3, AMOT, JPH3, LAMA4, FSTL1, NOTCH3, PLCE1, FREM2, TRO, RASSF2, ITGB8, NCK2, KLHL5, UNC5B, TNRC6B, CELSR2, ARHGEF40,
FOXP1, HMCN1, GLI1, TCF4, BTBD2, FADS1, TRIB2, FRAS1, LAMB2, BAZ2B, NEDD9, CDH11, DCBLD1, MAGED2, SOX6, HPS4, SYNPO, AHNAK2, PCDHB5, IGLON5, GLI2, SOX4, SOCS3, MAGED1, PALLD,
LOXL4, ALDH6A1, STEAP3, MN1, NHSL3, ROR1, ARHGAP28, ASS1, LDLRAD4, LOXL1, SSC4D, PBX1, LBH, COL11A1, C1RL, PMP22, TSC22D1, SH3BP5, SDC2, MFAP2, ALDH7A1, SERPING1, A2M, RNF217, PLEKHG1
